PLAGL2 DEFICIENCY MOUSE GSE9123 CREEDSID GENE 166 DOWN
Mus musculus (genes given as human orthologs), ChEA3 benchmark signatures

Content: genes that go down after a single transcription factor is knocked out, knocked down or overexpressed (GEO study)

Genes (275):
ABCG2, ACAA2, ACAT1, ACAT2, ACE2, ACOT1, ACSL1, ACSL5, AFP, AGMAT, AKT1, ALAD, ALDH18A1, AMN, AP1M2, APCS, APRT, ARPC5, ASAH1, ASL, ASS1, ATP11A, ATP5F1A, ATP5F1C, ATP5MC3,
ATP5PB, ATP5PD, ATP5PF, ATP5PO, ATP6AP2, ATP6V0C, ATP6V0D1, ATP6V0E1, ATP6V1A, ATP6V1B2, ATP6V1C1, ATP6V1D, ATP6V1F, ATP6V1G1, BACH1, BDH1, BEX3, BEX4, BHLHE40, CALML4, CANX, CASP1, CD164, CDHR2, CDHR5,
CDK8, CDKN1C, CFI, CHCHD10, CHCHD2, CHPT1, CIAO2A, CLCN5, CLDN2, CLDN7, CLDN8, CLIC6, COX4I1, COX5A, COX5B, COX6A1, COX6B1, COX7A2, COXFA4, CPS1, CSF1R, CST6, CSTB, CTNNB1, CTSA,
CTSB, CTSD, CTSH, CTSL, CTSZ, CUTA, CXXC5, CYCS, CYP2W1, DGAT2, DNAJB9, DPP7, DPYD, EHD1, ELOVL1, ENPP5, EPPK1, EPS8L3, ETFB, FBP1, FBP2, FCGRT, FDPS, FOLR1, FTH1,
FUCA1, FUCA2, GABARAP, GALK1, GALK2, GGA2, GIPC2, GJB1, GLB1, GLMP, GLRX, GNPDA1, GPC3, GPX3, GRN, GSS, GUCA2A, GUCY2C, GUSB, H19, HADH, HAO2, HDHD3, HEBP1, HEXA,
HEXB, HMGCS2, HSP90B1, HSPA5, ID2, IFI30, IFIT1, IGF2, IL10RB, KRT18, LAMP1, LAMP2, LAMTOR1, LAMTOR3, LAP3, LAPTM4B, LCP1, LCT, LGMN, LRATD2, LZTR1, MAMDC4, MAOB, MCFD2, MDH1,
MELTF, MEP1A, MFGE8, MFSD12, MIEN1, MORF4L2, MOSPD1, MREG, MYO15B, NAGA, NDRG1, NDUFA1, NDUFA13, NDUFA9, NDUFB11, NDUFB5, NDUFC2, NDUFS3, NDUFV3, NEU1, NIPA2, NIPSNAP1, NIPSNAP3B, NME2, NOX4,
NPL, NR1H4, NRN1, OAT, PAFAH2, PAPSS1, PDIA3, PDZK1IP1, PGK1, PHGDH, PHPT1, PIPOX, PKLR, PLAGL2, PLBD1, PLIN2, PLIN3, PLS1, PM20D1, PNPO, PRKG2, PSMA2, QDPR, RAB11A, RAB11FIP5,
RAB1A, RAB5C, RBBP7, REEP6, RENBP, RHPN2, RNASE4, RNF128, RPL13A, RPS11, S100A1, SAT1, SCPEP1, SDCBP, SDHB, SDHD, SELENOK, SELENOP, SELENOW, SEPTIN9, SHISA5, SLC17A5, SLC25A3, SLC28A2, SLC2A2,
SLC30A2, SLC34A3, SLC37A2, SLC37A4, SLC38A6, SLC39A8, SLC3A1, SLC40A1, SLC44A4, SLC46A3, SLC66A1, SLC7A9, SMCP, SMPDL3A, SNX1, SNX2, SNX3, SNX8, SOWAHB, SPAM1, SRSF5, ST3GAL1, STT3B, STX7, SUCLG1,
SULT1D1P, TBCA, TCEAL8, TCEAL9, TCN2, TDRP, TFEC, TMEM256, TMEM51, TMSB4X, TPP1, TRAPPC2L, TSPAN13, TTR, TXNDC17, UAP1L1, UQCR10, UQCR11, UQCRB, UQCRC2, UQCRFS1, UQCRH, VKORC1, VPS26A, VPS35
